Gene list: LJP006 A375 24H-XMD11-85H-10
Species: Homo sapiens
Database: Enrichr library LINCS L1000 Chem Pert
Set type: genes differentially expressed after treatment with a drug or compound
Resource: https://clue.io/

Up-regulated or higher (75):
IDE, ACLY, MSMO1, SLC6A8, ASAH1, EEF1A2, NPY1R, SC5D, RDH11, NSDHL, QPCT, IDS, SQSTM1, LDLR, FASN, H2BC5, AGL, PLXNC1, EBP, VAT1, SQLE, CYP1B1, SCD, RHOQ, CYP51A1,
ALDOC, PNPLA3, NR4A3, SLC27A3, ACSL3, FDPS, TUBA1A, NDRG1, CSF2RB, ERG28, SLC6A15, SREBF2, TNFAIP3, SCARB1, H2BC12, AVPI1, ORAI3, FDFT1, HMGCR, SLC2A6, MME, ACAT2, LIPG, MID1IP1, LPIN1,
NPC1, PEG10, SLC7A7, HMOX1, LSS, CAPN3, CAPG, FADS1, PSAP, MVP, INSIG1, GPR137B, IDI1, RAP2A, IDH1, HMGCS1, SLC19A2, DHCR7, HSD17B7, DHCR24, TM7SF2, TKT, FADS2, CD55, WIPI1

Down-regulated or lower (63):
ACTA2, ACTG2, ALOX5AP, ARHGDIB, AUTS2, AZGP1, CBS, CCNA2, CD59, CFI, CHEK2, CKLF, COL1A2, COL3A1, COL6A1, COL6A2, COL6A3, CP, CXCL14, DMD, ECI2, ELF3, ESR1, FCGBP, GOLM1,
HOXB7, ICAM3, IFITM1, IFITM2, IFITM3, IGFBP3, IGKV4-1, LTF, MCM5, MT1E, MYBL2, MYCBP, MYLK, OXTR, PDGFC, PDGFRA, PDLIM1, PIP, PLAAT4, PLAC8, POLE2, POSTN, PTX3, PYCR1, RBP1,
RCAN1, SEPHS1, SF3B4, SFN, SLPI, SORBS3, SPARCL1, SPINK5, SRM, TAGLN, TNFSF10, TPM1, TRIP13
